Organism: Homo sapiens
Source: Enrichr library Sciplex Drug Perturbation Signatures 2025
Set type: genes differentially expressed after treatment with a drug or compound
Resource: https://jaspar.elixir.no/

Up-regulated or higher (499):
ABHD2, ACACA, ACOT7, ACTN4, ACTR2, ADAM10, AGFG1, AGR2, AHCTF1, AHNAK2, AKR1C1, AKR1C2, ALDH1A1, ALDH3A1, ALG8, ANAPC16, ANKRD11, ANP32A, ANXA2, APRT, ARHGAP1, ARHGAP10, ARHGAP11B, ARHGEF3, ARID1B,
ARIH1, ARL2, ASCC3, ASPH, ATP2A2, ATP2B1, ATP8B1, B4GALT1, BCL3, BID, BMP1, BMPR1A, BNIP2, BRCA1, BRCA2, BRI3BP, BRIP1, BRWD3, BSG, BTN3A3, CACNB4, CALM1, CALR, CALU, CANX,
CAPNS1, CAVIN1, CCDC88A, CCNI, CCT7, CD151, CD81, CDC27, CDH4, CDK5RAP2, CDR2, CEACAM6, CENPP, CEP55, CERS6, CERT1, CGGBP1, CHST3, CKAP4, CKAP5, CLCN3, CLDN2, CLTC, CLU, CNOT9,
CNPY3, COBLL1, COL27A1, COQ10B, CORO1C, COX6B1, COX8A, CRIM1, CSNK2A2, CTSD, CUL4A, CYBA, CYP4F3, DCAF17, DCAF7, DCBLD2, DCP1A, DDX10, DDX56, DIAPH3, DNAJC7, DNM2, DNMBP, DOCK5, DRAM1,
DSPP, DST, ECHDC1, EGLN1, EHBP1, EHMT1, EIF2AK2, EIF3A, EIF4B, ELF3, ELOF1, EMC10, EPRS1, EPS8, ERBIN, EXOC4, EZR, FAM117B, FAM120C, FAM168A, FANCA, FASTKD4, FAT1, FBN2, FBXO21,
FBXO46, FGG, FKBP5, FLNA, FLNB, FNBP1L, FOXK2, FOXO3, FRS2, FSTL3, FTH1, FTL, FYCO1, GAPDH, GAPVD1, GATAD2B, GCLM, GGNBP2, GMDS, GNB1, GNB2, GNPDA1, GOLGA2, GOLGA4, GOLPH3L,
GPBP1, GSK3B, GSPT1, GTF3C1, GTF3C2, GUCY1A2, H1-3, H2AZ2, H3-3B, HDAC1, HEATR1, HEATR5B, HEXA, HKDC1, HMGXB3, HNRNPK, HNRNPU, HNRNPUL1, HOMER2, HOOK3, HSP90AB1, HSPA4, HSPA4L, HSPA5, HSPD1,
IGSF3, IMMT, IQGAP1, ITCH, ITGB1, KANSL1, KCTD1, KDELR1, KDM2A, KDM2B, KDSR, KHDC4, KIAA0232, KIAA0930, KIRREL3, KNL1, KPNA6, KRT18, KRT19, KRT7, KRT8, KRT81, KTN1, LAPTM4B, LDHA,
LDHB, LDLR, LETM1, LIN54, LMAN1, LMAN2, LMNA, LNPK, LPP, LRP1B, LRPAP1, LRPPRC, LRRFIP1, LUZP1, LY6E, LYPLA1, MAN1A2, MAP1B, MAP3K20, MAP4K3, MAP4K4, MARCKS, MARK3, MCM10, MCM4,
MCM6, MCM7, MED27, METAP2, METTL16, METTL8, MFGE8, MGME1, MICU1, MKI67, MLEC, MPHOSPH9, MRPL41, MSN, MTA3, MTPAP, MUC5AC, MVP, MYADM, MYEOV, MYH10, MYH9, MYLK, MYOF, NAA35,
NAP1L4, NCKAP1, NCOR2, NF1, NFE2L2, NFIB, NHSL1, NOL10, NOL11, NOL4L, NOLC1, NOP56, NOP58, NQO1, NRAS, NRIP1, NSD1, NSRP1, NT5M, NUBP2, NUCKS1, NUP107, NUP153, NUSAP1, OGFOD3,
OST4, P4HB, PAFAH1B1, PARK7, PARP14, PBRM1, PBX1, PBX3, PCLAF, PCM1, PCYOX1, PDE3A, PDE4B, PDIA3, PDIA6, PDS5A, PDZD8, PECR, PEMT, PFKP, PFN1, PHACTR4, PHF14, PHLPP1, PHPT1,
PIK3CB, PKM, PKN2, PKP4, PLAAT3, PLEC, PLEKHA6, PLP2, POF1B, POLE, POLK, POTEF, PPA1, PPFIA1, PPIB, PPP4R3B, PRKCA, PRKCE, PRKD2, PRMT3, PRPF38B, PRR11, PRRC2C, PRSS23, PSMA1,
PSMD2, PSMD8, PSME3IP1, PTBP3, PTPRS, PYGB, QARS1, QPCT, RAB33B, RAB8B, RABL6, RANBP10, RANGAP1, REEP5, REXO2, RFWD3, RNF213, RPL10A, RPL12, RPL15, RPL18, RPL23, RPL26, RPL28, RPL29,
RPL31, RPL32, RPL35, RPL37, RPL37A, RPL7, RPL7L1, RPL9, RPLP1, RPLP2, RPS12, RPS15, RPS16, RPS17, RPS20, RPS23, RPS27A, RPS27L, RPS29, RPS3, RPS4X, RPS5, RPS6, RPS8, RPS9,
RRBP1, RTF1, SAMD4B, SAMHD1, SCRN1, SDAD1, SEC31A, SEL1L, SEMA4B, SEPTIN11, SERINC3, SERPINB6, SETD2, SF3A3, SFT2D2, SGCD, SGPP1, SH3D19, SIGMAR1, SKA2, SLC12A2, SLC16A1, SLC1A5, SLC25A43, SLC35F3,
SLC4A4, SLC7A11, SLC7A5, SLIT3, SMAD6, SMARCA2, SMC4, SMCHD1, SMG7, SMOX, SNRPB, SNX6, SPAST, SPC24, SPC25, SPINT2, SPOP, SPTBN1, SPTBN4, SQLE, SQSTM1, SRGAP1, SRP72, SSH2, SSR2,
SSR4, STAG2, STAT5B, STXBP5, SUPT5H, SUZ12, SYNGAP1, SYNGR2, SYNJ2, TAF15, TAF1D, TANGO6, TAOK1, TAX1BP1, TCERG1, TFRC, TGOLN2, TIMM23, TIMP1, TIMP2, TKT, TLE1, TM4SF1, TM4SF20, TMCC1,
TMEM160, TMEM164, TMPRSS4, TNFAIP8, TOP1, TP53I3, TPM1, TPM3, TPM4, TPT1, TPX2, TRAK1, TRPC4AP, TSLIG1, TTC1, TTC17, TULP3, TXNL1, TYW1B, UBB, UBE3A, UBTF, UHRF2, UNC13B, USP53,
UVRAG, VAV2, VEZT, VIM, VOPP1, VPS29, WDFY1, WDR47, WIPF2, WWOX, XPO6, XPR1, XRCC5, XRCC6, YBX1, YIPF4, YWHAB, ZBTB38, ZDHHC9, ZFP36L1, ZMAT4, ZNF207, ZNF367, ZZZ3

Down-regulated or lower (499):
THSD7A, CDC123, SREBF2, DSTN, EIF3I, AOPEP, ARHGAP32, VDAC1, HERC1, TAOK3, NTS, VCL, DHX32, RSBN1L, BICRAL, RAB7A, TASOR, CLPX, MACROH2A1, PUM1, SMARCA5, TRERF1, USP24, LONP2, SMARCA1,
SOS1, ARFGEF1, MTCH2, CACNA1D, TNPO1, GCLC, USP3, ZCCHC7, DDX50, ANKMY1, SUPT16H, WTAP, IGFBP3, SLC39A11, MPG, DGKH, NRG1, FGB, LRRK2, AKR1B1, ERRFI1, IL15, SYNE2, ARID4B, KCNAB2,
MKLN1, DENND1A, YWHAQ, ZNF461, ASH1L, PTPN12, ATP6V1A, CRADD, COG5, RPL4, KIAA1328, PPP1R12B, MYO19, CDC42BPA, TET3, TBC1D23, C1RL, ABL1, RIN3, ATP11B, LRRC28, SHANK2, RBFOX3, TACC2, ALDH3A2,
ACTN1, CUL5, RCOR1, ABCC4, VAPA, PRKRIP1, MICAL2, DOCK10, ABCC3, ARMH3, MGAT5, ZNF335, GBE1, NR6A1, GOLM2, NR5A2, RASAL2, PTER, DHX57, TSKU, RSF1, ADCY9, SLC38A9, AAGAB, JMJD1C,
EIF4G3, NFAT5, DGLUCY, SCAI, SLC2A3, SMOC1, RBPMS, NINL, AKAP13, UBE2D2, KIAA1191, GULP1, SMAD3, ARHGAP24, ICE2, ADAM17, MTCL1, FTO, TOP2B, PPP4R1, ADNP, RPSA, TNFRSF10B, BAZ1B, MDN1,
KYNU, COL4A5, PLEKHA7, SLF2, ADGRG6, SLC38A2, SLA2, ANK3, GPHN, LSM14A, ARHGEF11, ARMC9, ITGB5, NPAS2, SANBR, LGALS12, GPRC5A, GPR135, DYM, PLA2G4A, PCDH9, CYSTM1, RPL13A, SBF2, CRTC3,
LRMDA, INTS2, TTBK2, GNAS, FUS, TXNRD1, GSE1, NBEAL1, SLX4IP, NT5C3A, N4BP2L2, CHD8, ZNF518A, SYT1, TENT4B, RPGR, FHIT, CTDSPL, ATP1B1, UGGT2, ZMYM2, MTUS1, THSD4, PPP2R5E, PCED1B,
FSTL4, PDE8A, MISP, MAP4K5, TRAPPC9, SESTD1, MIB1, TPD52, ELMO1, FCHSD2, IKBIP, CADM2, STRN3, HMG20A, CEP95, R3HDM1, SGMS1, ARHGAP42, RIN2, CREBBP, TUBA1B, MTHFD1L, SEC23A, KPNB1, PHKB,
ST3GAL3, NCOA3, LINGO2, RPH3AL, ZNRF3, TTC3, CTNNA1, WWC1, KHDRBS1, PHACTR2, WAC, EVA1C, LUC7L3, EREG, CSTPP1, SPIRE1, CPEB4, ZRANB3, PAPPA, DNAAF9, PACS1, FOXP1, MAPK10, PTPRJ, R3HDM2,
PATJ, PAWR, KMT2C, RHPN2, NRDC, LLGL2, ARID2, UBE3C, ERICH1, ADGRA3, XPO4, CNTNAP3, KDM5B, NTN4, UBE2K, REEP3, ABR, ABHD12, HIP1, MED13L, UBE2E2, CELSR1, KIFC3, CUX1, LARP1,
DNAJC5, RAB1A, ZBTB7A, SNAP25, LRCH1, TENT2, PDE4D, CA12, BCAS3, DYNC2H1, CLIP2, CCDC91, PSMD5, GALNT10, ANKRD27, LPGAT1, ZSWIM6, TNRC6B, CPSF6, GOLGB1, RBM6, SEPTIN6, RICTOR, HDAC8, CYRIB,
HP1BP3, CHD1, SPECC1, TPI1, TMPO, C5, LRP5, GFPT1, CCNY, NAA25, DENND4C, FMNL2, PHF21A, FNDC3A, DIS3L2, SPATS2L, OSBPL9, GLG1, NSMCE2, DCAF10, HECTD4, SYAP1, PTPRA, GALK2, PRKAR2A,
USP8, UBL4A, MIA3, TFDP2, OLA1, WDR12, PRRC2B, PTMS, RAB3IP, HSPA9, CYCS, RANBP2, ESF1, GPCPD1, RNF43, DPYD, ROBO1, MAVS, NCOA7, RBM41, PANK2, RPS6KB1, NDUFAF6, CACNA2D1, TNS3,
UBA3, USP48, LIMS1, PDE10A, CARNMT1, SNRNP200, ZNF638, JARID2, GLYR1, ALCAM, DCTN4, SFXN5, SMYD3, TAF3, TP53BP2, URB1, SLC22A3, MRTFB, MORF4L2, NBEA, TMBIM6, UGDH, AKAP12, UBAP2, PM20D1,
GCNT2, RNF38, SNX25, TMEM41B, TGIF1, TANC2, GALNT11, RPS6KA3, EFNA5, ZNF346, AGO2, TBC1D8, PTGR1, FMN1, UNK, NFX1, RSRC1, DERA, TACC1, AHI1, TFPI, GOLM1, ABCC2, ARHGAP26, STK38L,
JUP, FA2H, TBL1X, BIRC6, CDK13, CCDC57, SRP68, SENP6, CENPB, TLK1, IL6ST, TLK2, RESF1, ANKIB1, NCOA2, MRPL13, ATP9A, ZSWIM7, USP54, FBXL2, FAM13B, BMPR1B, CDC42SE2, SUPT3H, EWSR1,
USP34, RAPGEF1, FXYD2, THOC2, SERPINA2, LTBP1, NUCB2, CNTNAP3B, LTBR, CRK, POLR3C, TNFSF15, PPP1R12A, COL4A3, UNC45A, CMIP, FAM135A, PCNX1, BCKDHB, LRP6, KANK1, ZFAND6, ARHGAP5, HM13, ST6GAL2,
TMEM245, ZNF331, KIF13A, FAM107B, EIF2A, ARHGEF28, TRIP4, EARS2, RPAP2, RASA2, ANKRD17, PCSK6, PDE7A, SMARCC1, ATXN1, PON2, KDM1A, WDPCP, TRIM16, DDI2, MCU, ATOSA, WNT7B, PSMD1, KCNH8,
CYFIP1, SHTN1, ATE1, OPHN1, PACSIN2, APP, HNRNPC, ARHGDIA, NRBP1, PLCB1, CENPE, CPLANE1, TCF7L2, PTPRG, NUMB, RAB10, NCOA6, PARD3B, PTPRM, MYO1B, SPAG9, PPP2R2A, SP100, RNF19A, ZSWIM5,
MED13, AMMECR1, DDX3X, CCNT1, TXN2, GPATCH8, OGA, SHLD1, PLCB4, LARGE1, FOXN3, UBA2, RNF149, SLC20A2, RFX1, MAU2, RAP1GAP2, KMT5B, CLIP1, DAPK1, MSI2, GALNT2, SMAD2, ARF4

Gene list: A549 SODIUM PHENYLBUTYRATE 100NM 24H
